Lenalidomide (hemihydrate)_SNU-1
Homo sapiens, Harmonizome dataset Tahoe Therapeutics Tahoe 100M Perturbation Atlas

Lenalidomide (hemihydrate) perturbation in SNU-1 cell line (Tahoe Therapeutics)

Set type: drug perturbation
Association: gene-drug perturbation associations by differential expression of gene following drug perturbation
Measurement: gene expression by RNA-seq

Increased expression (100):
ADAM10 ARL4C GBE1 PRELID2 PGK1 MACROD2 HSP90AA1 SYNE2 ITGB1 PHLDA1 ESYT2 BCKDHB TPM4 APLP2 HNRNPA2B1 NAMPT PKM NAV2 RSF1 BNIP3L FAT1 TXNIP SEPTIN7 SPRY1 NIPBL
MATR3 FN1 USP34 EZR SERPINB1 ERO1A MACF1 ATXN1 TOP2A EGLN1 ZNF638 PPME1 KIF5B UBA6 RPLP1 KDM6A HSP90AB1 ATP2B1 PPIG TLK1 GNA13 RBM25 ANKRD36C STRN3 RLF
RNF145 AKAP12 RRM2 ENO1 BARD1 ANKRD12 ATAD2 IGF2 CALM1 RPS12 CCDC88A WSB1 CAPZA2 MXI1 WDFY1 AFDN MLLT3 CEP152 STAG2 SMC4 SNAPC3 ARHGAP5 CD55 NUMB KDM3A
HDGFL3 LRBA MORC3 RALGAPA2 XPO1 RPL7 HELLS YWHAZ SF3B1 GPC6 NRAS AP3B1 HOOK2 ANKRD36 TENT4A PTCH1 FEZ2 UBXN4 SET CAMTA1 P4HA1 KDM3B FBLN2 MYO1E HSPA4L

Decreased expression (100):
CPED1, GAPDH, PDE4B, NFAT5, B3GALT1, INPP4B, ENOX1, EGFR, NBEA, RBMS3, HSP90B1, ANKRD11, TJP1, HSPA5, EFNA5, VCL, PDE4D, FOXP1, SLC7A1, GOLGA4, SLC38A2, IARS1, MTHFD1L, TBL1XR1, PTMA,
DLG1, SLC7A11, TEAD1, TTC3, CYB5B, ZFAND3, NFE2L2, VMP1, DOCK3, SSBP2, CRPPA, SCD, GCNT1, SEC31A, MBNL1, NT5C2, CLIC4, ZBTB20, TXNRD1, ALDH1A2, HDLBP, PABPC1, CDK13, ZMYND8, ZNF438,
LDHA, NCEH1, CRIM1, FLNB, AK1, TACC2, PDE7B, MSI2, TPT1, ANK2, TTC17, CTIF, SAMD4A, PTPN14, ARIH1, ANKRD17, TBC1D22A, GARS1, EEF2, EIF1, SPATS2L, ENO2, EPC2, CMSS1, CLIP1,
GDI2, AHI1, TAF1D, ETNK1, ACTN4, PDGFC, PLXNA1, RPL26, KLF3, GPHN, MLIP, PICALM, RPL13A, MBNL2, PHF3, LPP, PARD3, ASXL1, ERC1, GNB1, PTPRG, SENP6, HM13, TTC28, DOCK1
